ELOA
Homo sapiens, CM4AI KOLF21J CRISPRi Gene Perturbation Atlas, Harmonizome

Up-regulated genes (212):
MAGEA12 UBASH3A GOLGA8J HNRNPA1L2 PCDH15 SPINK4 COMP CCDC83 SELENOT CERT1 QARS1 UFSP1 GALK2 ENPP6 CYP1A1 DNASE1L3 TLR7 SLC35F1 TECTB C20orf144 DYNLT4 IL4 ELOVL3 ADIG KRTAP10-2
GYPB ZSWIM2 DYNLT2B OR6N1 SPMIP2 WNT4 C13orf46 TBX15 APOC2 GFI1 TDRD6 AMBN SPMIP10 ZNF219 WNT10B SPDYE8 CDH12 ERLEC1 CD5 CCNB1 CBFB ANKRD30B GLUL DOCK7 SPMIP1
KAZN TIPE2 MTARC2 TTPAL VCX2 TPSG1 SMARCAL1 CLEC1A OR8J1 CENPM SYT14 GPR151 PRKRA SLC22A10 IL33 LHX4 STX11 ZMYND11 SDR16C5 GTF2H2C JPH3 PODN GH1 PLIN1 PRH2
SLC25A31 BRICD5 SPEF2 MISP SLC9A3 MDM4 WEE2 PTGER1 LRTM3 CRBN ABR ADORA3 ECM1 CTXN2 WDR83 CRYGC CD300LG THADA LRRC14B PCDHGB2 IGFL2 CIBAR2 VSTM4 FGF9 TBC1D10C
SLC22A7 OR56B2 C22orf15 PRDM13 RALGAPB SERPINB7 OR2A5 GBP4 NLRP6 HLA-DQA1 SHISA9 GFRA1 APLNR VWA3B ANGPT1 FAM163A ZRANB1 NT5C3A ZFAND2A GIGYF2 CLEC14A ABCG8 CA6 TBX5 G6PC1
PAGE2B PLGLB1 CCN1 TRIM74 POF1B GSC2 ACER1 SMCP SLC26A1 BHLHA9 NOTCH2NLB NPBWR1 KCNQ5 ST6GAL1 TPRKB TM4SF1 LHX5 F2RL1 PHC2 TRPC5OS EPHB3 MAS1 KRT81 WDR97 UTP20
OPRM1 NPPA HMGCS1 IER3IP1 RAD17 VSX2 FLI1 KIF26B HAGH SNX2 LRRC53 APCDD1 SETD4 MRPL48 ERMN APOL4 OLFM4 SCPPPQ1 TNFSF13 PCLAF PTPRH TMEM52B TMEM191B H4C12 HAL
IFNL4 CLEC20A KANSL2 MOV10L1 MUCL1 CLDN14 CEACAM21 ZNF467 C10orf90 TUBA8 SP5 DARS2 UBE2U ST6GALNAC2 FAM120A KIF5C SZT2 PTH DISP1 LOC124906010 CCR7 MIP NPAS3 CYP3A4 REXO4
LYVE1 SLC25A52 GALNT5 GPR21 BATF ANKRD20A1 IL26 ELAVL4 SLC16A13 GINS2 PRG2 ATP8B4
